# CDK19 knockdown 96h HCC515

Organism: Homo sapiens
Source: Enrichr library L1000 Kinase and GPCR Perturbations
Set type: genes differentially expressed after knockdown, knockout, mutation or overexpression of the named gene
Resource: https://clue.io/

Up-regulated or higher (300):
ABHD17B, ACRV1, ADAM2, ADAM20, ADAMTS20, ADD2, ADH7, ADRA1A, AFF2, AGFG2, AGR2, AKAP5, AMBRA1, AMELX, ANKRD26, ANKRD36BP2, ANKS1B, ARHGAP1, ARK2N, ASCL2, ATF7IP, ATP10A, ATP9B, ATXN3L, B4GALT4,
BRD7P3, BTBD18, BTRC, C3orf18, C3orf36, CABP2, CACNG5, CADPS, CARD14, CBL, CCDC144A, CCDC87, CFAP410, CHRNB3, CHRNB4, CINP, CLCA3P, CMKLR1, CNGB3, CNTLN, COLQ, CRTAM, CRYGC, CTAGE1, DCAKD,
DDR1-DT, DELEC1, DGKE, DIAPH3, DKFZP434A062, DKFZP434C153, DLX6, DMC1, DNAH2, DNAJC28, DOCK9, DPYSL4, DRC4, DRD3, DTNB, DUS2, DYM, DYRK1B, EDA, EIF4G2, EPHA1, EPO, ERAP2, ESRRA, EXOC6B,
EYA3, FAM174B, FAM224A, FBXO24, FBXW10B, FCGR1A, FIRRM, FLJ42627, FOXL1, FUT2, GABARAPL3, GAL3ST4, GAS8-AS1, GBF1, GCM2, GFM1, GIPR, GJA8, GJC2, GJD2, GLRA1, GNAI3, GNAT1, GP6, GPR45,
GRM4, GRTP1, GVINP1, H1-1, H2AC15, H2AP, H3-4, HCN4, HES1, HES2, HESX1, HEXA-AS1, HNF4A, HOXD9, HS3ST3B1, HTR3B, HTR7P1, IDI2-AS1, IL10, IL12A, IL17A, IL1RN, IL21, IL23A, INCENP,
IRGC, IRGQ, ITGB1, KCND3, KCNJ5, KCNV2, KDM4C, KIAA0087, KIAA0509, KIDINS220, KIF24, KIF25-AS1, KIR2DL1, KIR3DX1, KLF17P1, KLF8, KMT2A, KNL1, KRT36, KRT84, KRTAP4-7, LARGE1, LARP4B, LFNG, LGALS13,
LINC00588, LINC00837, LMF1, LMTK2, LNPEP, LOC100287483, LOC100294145, LOC400084, LOC51145, LOC647070, LOC730227, LPAL2, LRAT, LRCH1, LRTM1, LY9, MAGEB4, MAGEL2, MAPK4, MBD2, MBL1P, MBNL3, MC2R, MCF2, MCM3AP,
MED13, METTL2B, MGAT5, MGC13053, MIA2, MMP19, MNX1, MRPS18C, MTMR10, MTMR8, MTNR1B, MTRF1L, MYCNOS, N4BP2L2-IT2, NECTIN1, NKAIN1, NME8, NOX3, NPHP1, NPR3, NRL, NSUN7, NUDT7, NYX, OPN1SW,
OPRM1, OR2J2, OR3A2, OR7C1, OSM, PACSIN3, PAPOLG, PARD6B, PAX9, PBRM1, PCDH1, PCDH11X, PCDHA2, PDE12, PHF24, PIWIL2, PKD2L2, PLCH1, POU6F1, PPARA, PPP2R5B, PREX2, PRUNE1, PRX, PTGDR,
QSER1, RAB40AL, RARG, RARS2, RASAL2, RAX, RBMY2FP, RECQL5, RELB, RFPL3S, RGR, RHEB, RORB, RPS15, RREB1, RUNX2, SCGB1D1, SERPINB13, SIGLEC8, SIRT4, SLC19A4P, SLC38A12, SLC49A3, SLC4A10, SLC6A6,
SLCO1A2, SNRK, SNRNP35, SOCS1, SP3P, SPO11, STAMBPL1, SUV39H2, TACR1, TAPT1, TAS2R7, TAS2R8, TBC1D29P, TBX5, TEF, TERF2IP, TEX13A, TEX41, TNFRSF9, TNIP3, TNK2, TNR, TP53AIP1, TRGV5, TSPY1,
TTC22, TTTY2, TUB, TUBA8, TUBD1, TXK, ULBP1, USH2A, USP49, VAC14, VENTXP1, VIPR2, XCR1, XIAP, ZBTB7C, ZCWPW1, ZFP37, ZMYM5, ZNF208, ZNF234, ZNF3, ZNF355P, ZNF492, ZNF571, ZNF574

Down-regulated or lower (300):
AAK1, ABCC10, ACADVL, ACTR10, ACVR1B, ADAM19, ADCY1, ADD1, AKR7A2, ALDH1L1, AMIGO2, ANKMY1, AP5S1, ARNT, ASB7, ASIC2, ASIP, ASMTL-AS1, ATXN10, ATXN7L1, AUNIP, B4GALT5, B9D1, BCAT2, BEGAIN,
BTN2A3P, BUB1B, BZW2, C1orf159, C1RL, CACNB2, CASP9, CD101, CD300C, CDC14B, CDH7, CDK13, CEACAM4, CEBPB, CENPO, CEP164, CEP170B, CFAP44, CFAP69, CFAP74, CHD4, CIZ1, CLBA1, CLCN6, CLTA,
CNOT9, COQ4, COX6B1, CRTC1, CRYZL1, CTNS, DCAF4, DCLK2, DCTN1, DDAH1, DDX28, DEDD, DELE1, DENND1B, DGCR8, DHX32, DIDO1, DNAJC16, DNM1L, DNPEP, DRC3, EEF2KMT, EIF3F, ELK4, ELSPBP1,
EMC1, ENOX1, ENTR1, ENTREP2, EPM2A, EPOR, ERMAP, EXOSC2, FAM114A2, FAM66D, FARP2, FBXO41, FERRY3, FGF21, FIBP, FKBP1A, FKBP4, FKRP, FLII, FLJ20712, GAPDH, GDF11, GID8, GIT2, GLE1,
GLUD2, GOLGA8G, GPATCH3, GPN2, GREB1, GRIA3, GRIN2A, GRIN2B, GTF3C4, HERC3, HINFP, HMGB1, HSPA8, HTR1E, HTR6, HYAL3, IL25, INPP4A, INTS11, IQCK, IVD, KCNA10, KCNH4, KCNIP2, KDM3A,
KLHL29, KRAS, KRT18, KSR1, KXD1, L3MBTL1, LDAH, LHX5, LILRA5, LMF2, LOC100506162, LOC79015, LPCAT3, LRRC14, LTC4S, MAPK11, MAU2, MED20, MED21, MED8, MGC2752, MIER2, MIF, MIR600HG, MLXIP,
MMP24, MRPS10, MTA1, MTNR1A, MYBBP1A, MYC, MYCT1, MYO10, NADK, NAGPA, NBPF10, NCKIPSD, NEK1, NELFE, NFS1, NHEJ1, NPHP4, NR1I2, NRAS, NUP160, NUP214, NXPE3, OBP2A, OCEL1, OCLM,
OPRL1, OR2H2, P2RX3, PACRG, PARP3, PARVB, PCDHGA9, PCGF1, PCNA, PDE3A, PDLIM7, PEG10, PEX19, PHB2, PHKA1, PHLPP2, PI4KB, PIDD1, PLA2G4A, PLA2G5, PMPCA, POLR2I, PPP1R11, PRDM8, PRDX6,
PRKCG, PSG11, PSMD11, PSMD4, PTPN21, PYGO1, RAB28, RAB2A, RAD51AP1, RAD51B, RAN, RFC1, RFTN1, RFX2, RFXAP, RGS14, RIOX2, RNASEH1, ROPN1B, RPL23A, RPL27, RPL34, RPL9, RPS10, RPS14,
RPS2, RXRB, RYK, SARDH, SARS1, SCGB1D2, SEMA4F, SETD4, SETDB1, SHMT1, SLC1A2, SLC24A1, SLC5A4, SLC66A3, SLC8A1, SMAD9, SMARCD1, SMPD1, SNX29, SOX12, SPATA2, SPDEF, SRM, SSX3, STIM1,
STK25, STX2, SUPT7L, SURF1, SYPL1, TAAR3P, TAF4, TAT, TCEA2, TCTN3, TIAM2, TIMP1, TMEM143, TMEM223, TMEM238L, TNKS, TOMM70, TPI1, TPT1, TRAIP, TREH, TRIM66, TTLL5, TXNDC15, TYMS,
UBE2Q1, UBXN2B, UBXN8, UCKL1, USP21, USP22, VPS13A, VPS28, VPS33A, VRK3, VWA7, WIPI2, XYLB, YARS2, YBX3, YLPM1, ZC2HC1C, ZC3H14, ZCCHC4, ZNF142, ZNF215, ZNF343, ZNF75D, ZSCAN32, ZZEF1
